# Plasmodium falciparum_human_hematopoietic stem cells_GDS4557_microbe:213

Organism: Homo sapiens
Source: Enrichr library Microbe Perturbations from GEO
Set type: genes differentially expressed after infection
Resource: http://www.ncbi.nlm.nih.gov/geo/

Up-regulated or higher (327):
TP53BP2, SPINK4, TTC4, ASH1L-AS1, PPP2R5E, BLOC1S2, CORO1C, NDUFB9, RCL1, TSPYL4, TUBB4B, CHST2, TTC32, LUC7L3, RHAG, SYAP1, TSC22D1, C1D, YWHAG, MMADHC, CTNNAL1, PEDS1-UBE2V1, DDX21, BCAS2, RHD,
LXN, RFC3, AKR1C1, ISG20, RASD1, CLEC2B, MIR22HG, PSMB4, SIRT3, TXNL1, SNHG10, DNAJB1, CEP20, DAD1, MAT2A, ANKMY2, MRPL49, PI4K2A, HJURP, ZFP36, OFD1, EHD1, ODC1, IER2, RNF181,
HTATIP2, SETD1B, MAFK, BEX1, CACYBP, DDX5, NDUFV2, KHDC4, CLN8, ETFB, RAB9A, TMEM135, CSRNP1, VDAC2, ZC3HAV1, ELF4, FHL2, HSPE1, PSMD9, ABCB6, TERF2IP, DNAJB6, BTAF1, H2BC12, ID2,
KLF1, HIGD1A, MAD2L1BP, ZNF23, CHAC2, FAM117A, UCP2, SLC30A1, HSP90AB1, ASF1A, MRPL18, CKS2, UBC, LOC81691, HEBP1, TXN, PPIB, GSTO1, ZCCHC8, LINC01089, EIF2S1, CNRIP1, EIF4A1, DKC1, SELENOK,
FASTKD5, PHF13, JUNB, FAU, PEDS1, ATG2A, TBPL1, MAPK6, CBLL1, GAPDH, MOSPD1, CD36, DEDD2, LOC100289230, ACTB, GABARAPL1, CRY1, EXOSC9, WBP2, TMEM140, DNAJA1, GLUL, SS18L2, GADD45A, GPCPD1,
CCRL2, RFESD, UTP3, FAM53C, CCNA2, KLF10, GSR, H2AC6, RRAD, ARL8B, HSPA5, ARRDC3, HSP90AA1, H1-2, CALM2, RSRC2, KPNA2, ARRDC4, JARID2, ATP6V0B, CNIH1, C14orf119, FAM8A1, ZFAND2A, BSG,
ULK1, SOD1, RPS27L, ARRDC2, NDEL1, RAP1B, PET100, ART4, H2AC19, RSRP1, MTURN, ATG4A, TUBA4A, IL6ST, H3-3B, ACTG1, HNRNPH2, TOPORS, EPM2AIP1, EMC3, NPIPB5, SAT1, TUFT1, ATP5MJ, PSMB1,
TMBIM1, CDYL, POMP, H2BC5, BLVRB, VCL, LOC644656, CIAO2B, MAFG, SNHG1, SLC7A11, RIC8A, PCID2, DPM1, CHMP5, YPEL4, CDV3, PNP, GPBP1, GLA, PIM3, TALDO1, NACA, TSG101, CYTOR,
CDKN3, NQO2, DNTTIP2, RPL36AL, GCLM, NORAD, TSPAN13, HSPA1B, ADM, B4GALT5, PNMA1, AQP3, WASH7P, VWA5A, CTR9, RNF24, PSMA6, RAN, HNRNPA2B1, PSMD12, BZW2, AKR1C3, TPRA1, STAM, MORF4L2,
UQCRFS1, CPOX, CXCL8, STMP1, ATF4, TPST2, VPS37B, HBP1, PSMD13, H3C10, ZCCHC2, ERV3-2, FOSL1, PTGES3, JAGN1, NARF, CTSL, IER5, PRC1, FOS, H2BC9, PPP1R3B, RBM4, NMI, LMNA,
GTF2B, ZRANB2, ASAH1, HMOX1, TXNIP, HEMGN, LBH, ARF4, TAF7, TXN2, BTG2, MIR23AHG, TDP2, NET1, PI4KAP2, TAL1, YPEL5, RNF19A, FLJ46875, PSMD10, ATG14, DDI2, RPL6, ID2B, RAB1A,
LEPROT, CWC15, MTMR4, ATP6V1B2, SRXN1, UBAC1, RPS3, ZC3H4, THAP4, RBX1, DIABLO, HMBS, GYPA, LAPTM4A, NEAT1, PPME1, MGP, HSPH1, FBXO30, EAPP, SNRPA, CLK1, RNF139-DT, H2BC21, RAB8B,
TRMT112, TXNRD1, PCF11, HSPA6, CDC20, RPL24, MALAT1, H2AJ, MAFF, CIRSR, BAG3, GMPR, COX4I1, TM2D3, HNRNPU, H2BC12L, PPP1R15A, HSPA8, SNRNP200, SNRPG, MMD, SRSF5, PSMC6, LOC100286909, WASH2P,
HSPA1A, TUT7

Down-regulated or lower (273):
ABCB10, ACTR10, ADIPOR1, AHSP, AIDA, ALAS2, AMFR, ANK1, ANP32E, AP2B1, AP2S1, ARL4A, ATP5F1E, ATP5MG, ATP6V0C, ATP6V1A, B2M, B4GALT3, BABAM1, BAG1, BBOF1, BIRC2, BNIP3L, BPGM, C6orf62,
C9orf78, CA1, CAT, CCNDBP1, CCNI, CD99, CDIPT, CDKN1B, CEBPB, CHPT1, CLC, CMPK2, COX6A1, CPA3, CPEB4, CREG1, CSDE1, CSF2RB, CYSTM1, DAP, DCAF12, DCAF6, DEK, DENND4A, DNAJC6,
DUT, DYNLL1, E2F2, EEF1A1, EEF1A1P9, EEF1G, EEF2, EIF1AY, ELOVL6, ERFE, F8A1, FBXO7, FBXO9, FECH, FOXO3, FTH1, FTH1P5, GABARAP, GARS1, GCLC, GFUS, GHITM, GLRX5, GNA12, GNAS,
GPR146, GPX4, GSKIP, GSPT1, GUCD1, GYPC, H1-0, H4C3, HBA1, HBBP1, HBD, HBG2, HBM, HBQ1, HDGF, HEPACAM2, HES6, HINT1, HK1, HLA-A, HMGN2, HNRNPA1P10, HNRNPK, HSD17B11, IARS1,
IFI27, IGF2BP2, IRS2, ISCA1, ITM2B, JAZF1, JTB, KAT2B, KDM5D, KLF3, KLHDC2, KLHDC8A, KRT1, KTN1, LAMTOR1, LGALS3, LPIN2, LRP10, LYL1, MAP1LC3B, MARCHF2, MARCHF8, MARF1, MAT2B, MBNL3,
METTL9, MFHAS1, MFSD1, MIMS2, MKRN1, MT-ATP6, MT-CO2, MT-ND2, MT-ND3, MT-ND4, MT2A, MXI1, NCOA1, NDUFA1, NDUFA3, NINJ2, NT5C3A, OAT, OAZ1, OPTN, OR2W3, PABPC1, PABPC3, PCBP1, PCGF5,
PCLAF, PIP4K2A, PITHD1, PKD1P1, PLCL2, PNRC1, PPIA, PRDX2, PRDX5, PSME1, PTEN, PTP4A2, R3HDM4, RANBP10, RBM38, RETREG2, RMND5A, RNASE2, RNF10, RNF11, RNF14, RNF182, RPIA, RPL10A, RPL11,
RPL12, RPL13A, RPL13AP6, RPL19, RPL23A, RPL27, RPL3, RPL30, RPL32, RPL36A, RPL37A, RPL39, RPL4, RPL41, RPL8, RPLP0, RPLP1, RPS11, RPS12, RPS13, RPS15, RPS17, RPS18, RPS2, RPS20,
RPS23, RPS24, RPS28, RPS29, RPS3A, RPS4X, RPS5, RPS6, RPSA, RRAGC, RRM2, RTN3, RTRAF, RUNDC3A, SELENBP1, SET, SIAH2, SKA2, SLC14A1, SLC22A4, SLC25A39, SLC25A5, SLC2A1, SLC38A2, SLC7A5,
SNCA, SNX3, STRADB, STX17-AS1, SYNE3, TAX1BP3, TBC1D3H, TBCEL, TCEA1, TFDP1, TMA7, TMBIM6, TMCC2, TMEM250, TMOD1, TMSB4X, TMT1A, TOMM6, TPT1, TRAK2, TRIB3, TRIM58, TSC22D3, TSPAN5, TUBA1B,
TUBB, TYMS, UBA52, UBAP1, UBE2E3, UFC1, USP7, VAMP7, VBP1, VCF1, VTI1B, WASHC2C, WDR26, WDR83OS, WNK1, WWC3, XK, XPOT, YBX1, YBX3, YY1, ZMAT2, ZWINT

Study: GDS4557
